CPC009 MCF7 6H-BRD-K81814927-10.0
Homo sapiens, Enrichr library LINCS L1000 Chem Pert

Set type: genes differentially expressed after treatment with a drug or compound
Resource: https://clue.io/

Up-regulated or higher (102):
ABCC1, ACOX1, ACSF2, ADAM17, ADSL, AKAP9, ALDH1A2, ANGEL2, ANXA2P2, AOX1, APOE, ARL4C, ASAP2, ASCL1, ASS1, ATP6V0A1, ATXN10, ATXN2L, AURKA, BCKDHB, BCL6, BMAL1, BRD4, C2CD2L, CCDC7,
CCL18, CDKN2A, CDV3, CLOCK, COLGALT2, COPS8, CPNE6, CPSF7, CREB1, CYBB, CYP1A2, DKFZP434A062, DOCK9, ECPAS, EDNRB, EVI5, G3BP2, GPRASP3, HMBS, HNRNPA3, HSPA1L, ID3, IDH3B, IFT122, IGF2R,
IGFALS, IL27RA, INTS9, IPPK, IQGAP1, ISG20L2, ITGA2, ITGA2B, JUN, KCNA3, KCNK15, KCNQ2, KIR3DL1, KLHL27, KNG1, KRT18, KRT5, LAMB4, LBP, LDB3, LIMCH1, LINC00574, LOX, MAB21L1, MAPKBP1,
MAPRE3, NABP2, NCR1, NEU2, NR3C1, NR3C2, NR4A3, NRF1, OGT, OLFML2B, PHC1, PRAMEF11, PROM1, PRPF18, PRR16, PTMA, PTPRC, RGS9, SIGLEC8, TAFAZZIN, TBC1D1, TEAD3, TFAP2A, TM4SF1, TP53AIP1,
UCP3, ZBTB24

Down-regulated or lower (233):
ZNF79, USP14, CTRL, ATF7, ERGIC3, LIPA, ICAM1, DUS1L, AVPR1A, ANKRD10, CYP4A11, TSR3, EPB41L1, BBS9, PPP1R14B, ESR1, ELAC1, SLC35A1, GREM2, EDNRB, PSPH, GNAL, AICDA, HR, HOXA10,
ABCD2, HLA-B, CAB39, CALCA, AIPL1, HSPH1, GPX7, FBXW12, SESN1, PCM1, ISOC1, KCNH1, SPAG7, GK, ARSL, ATIC, ZNF783, STAT1, CSH1, FOXC2, DNAJA3, ACAA1, CD3G, ABCC6, ABCA5,
PPAT, ASB1, CSF3, CNIH1, CRISP1, CENPM, ZSCAN12, DR1, FLOT2, GADD45A, CALM1, GOLGA2, GUCA1A, LYRM1, ERAP1, KLF9, ABCF1, B4GALT1, XPNPEP1, PLCB3, CAPRIN1, TSPAN3, BNIP3L, F11R, ABLIM1,
COPS7A, ADAM11, NUSAP1, KIF14, CREBBP, C1GALT1C1, FUT7, DDB2, FCGBP, DDX19A, DICER1, ASMT, NNT, DNAAF2, CHI3L1, CSNK2A1, SLC52A1, RPN1, BSPRY, HSF1, ARG2, KHDC4, DUS2, RXYLT1, AMDHD2,
APEH, HADHB, CYLD, ACVRL1, AMBN, CREB1, ALDOC, ADAMTS1, ZNF586, CDH1, FAM162A, GJB1, DHRS2, FTCD, DEPP1, GSK3A, FFAR3, PFKL, TMEM97, DEPDC5, SFN, ADORA1, DNALI1, ARID5B, ARIH2,
ZNHIT3, CASP3, ASMTL-AS1, HEG1, ARID3B, FLAD1, CASKIN2, HEMK1, CREBZF, MAP2K5, BACH1, IPO13, GPHN, ADCK2, STAT5B, CTF1, TP53BP1, PHGDH, LARP7, ASAH1, HLA-E, CYP27B1, ARSD, RHOV, CCR2,
GNG11, BMP15, ADH5, CEP83, HROB, ASIC2, PUM2, GHITM, AOC4P, CYP20A1, ZNHIT6, DAXX, BABAM2, ICAM3, SLC25A14, CCN2, HNRNPDL, NOSIP, BMAL2, FOXP3, HDGFL3, CAPNS1, COPZ2, ANGPTL2, JADE2,
CENPF, EVL, DDX41, B3GNT1, FAM13A, C3, ZNHIT2, CD2BP2, DLEU1, APLP2, ZWINT, ANXA5, AQP4, OXA1L, IGHM, GNS, TCF3, DLGAP2, ARHGAP32, GRAMD1C, TMCO1, GGTLC2, EGFR, FUT3, CD4,
TCP11, FZD8, SYP, STAT3, ABCC8, PACRG, PSEN2, AUH, ARHGAP25, EED, ADAM22, GNA12, CD6, ANPEP, DAP, MNAT1, DNAL4, PPIL2, DUSP1, EID1, LPGAT1, CCNT2, SORBS3, HAND2, GZMA,
GNPDA1, MELK, AKAP13, SGCB, CAT, KLHL21, CASP10, IGFBP1
